Organism: Homo sapiens
Source: Harmonizome dataset NIBR DRUG-seq U2OS MoA Box Gene Expression Profiles
Set type: drug perturbation
Association: gene-drug perturbation associations by differential expression of gene following drug perturbation
Measurement: gene expression by RNA-seq

Increased expression (139):
- TPI1 (triosephosphate isomerase 1)
- KRT17 (keratin 17)
- TNIP1 (TNFAIP3 interacting protein 1)
- RPL35 (ribosomal protein L35)
- HSPB1 (heat shock protein family B (small) member 1)
- LSM7 (LSM7 homolog, U6 small nuclear RNA and mRNA degradation associated)
- CSRP1 (cysteine and glycine rich protein 1)
- GAPDH (glyceraldehyde-3-phosphate dehydrogenase)
- RPL18A (ribosomal protein L18a)
- PGK1 (phosphoglycerate kinase 1)
- LGALS1 (galectin 1)
- RPL31 (ribosomal protein L31)
- PHPT1 (phosphohistidine phosphatase 1)
- MZT2A (mitotic spindle organizing protein 2A)
- GUK1 (guanylate kinase 1)
- ARPC4-TTLL3 (ARPC4-TTLL3 readthrough)
- CA9 (carbonic anhydrase 9)
- RPL37A (ribosomal protein L37a)
- RPS9 (ribosomal protein S9)
- IL32 (interleukin 32)
- C19orf33 (chromosome 19 open reading frame 33)
- LOC112694756 (uncharaterized LOC112694756)
- C5orf46 (chromosome 5 open reading frame 46)
- ENO1 (enolase 1)
- IL18 (interleukin 18)
- RPS14 (ribosomal protein S14)
- KRTAP2-3 (keratin associated protein 2-3)
- RPS15 (ribosomal protein S15)
- IER3 (immediate early response 3)
- SFXN3 (sideroflexin 3)
- CIB1 (calcium and integrin binding 1)
- YIF1A (Yip1 interacting factor homolog A, membrane trafficking protein)
- TRPM2 (transient receptor potential cation channel subfamily M member 2)
- PFKL (phosphofructokinase, liver type)
- FAM162A (family with sequence similarity 162 member A)
- CST3 (cystatin C)
- NDUFS8 (NADH:ubiquinone oxidoreductase core subunit S8)
- ENO2 (enolase 2)
- NDUFA11 (NADH:ubiquinone oxidoreductase subunit A11)
- PHC2 (polyhomeotic homolog 2)
- MYL6 (myosin light chain 6)
- OCIAD2 (OCIA domain containing 2)
- S100A9 (S100 calcium binding protein A9)
- SERF2 (small EDRK-rich factor 2)
- HDAC5 (histone deacetylase 5)
- FXYD6-FXYD2 (FXYD6-FXYD2 readthrough)
- VGLL4 (vestigial like family member 4)
- NPPB (natriuretic peptide B)
- KRT34 (keratin 34)
- TAGLN2 (transgelin 2)
- SDC4 (syndecan 4)
- TAC4 (tachykinin precursor 4)
- MZT2B (mitotic spindle organizing protein 2B)
- NDUFA3 (NADH:ubiquinone oxidoreductase subunit A3)
- SMIM29 (small integral membrane protein 29)
- UBA52 (ubiquitin A-52 residue ribosomal protein fusion product 1)
- TRAP1 (TNF receptor associated protein 1)
- GADD45GIP1 (GADD45G interacting protein 1)
- RNF145 (ring finger protein 145)
- SELENOM (selenoprotein M)
- PPP1R14B (protein phosphatase 1 regulatory inhibitor subunit 14B)
- RHOC (ras homolog family member C)
- MTFP1 (mitochondrial fission process 1)
- FES (FES proto-oncogene, tyrosine kinase)
- RPL28 (ribosomal protein L28)
- PLAUR (plasminogen activator, urokinase receptor)
- NDUFB7 (NADH:ubiquinone oxidoreductase subunit B7)
- CCL3 (C-C motif chemokine ligand 3)
- ZYX (zyxin)
- RHOG (ras homolog family member G)
- SPHK1 (sphingosine kinase 1)
- NDUFS7 (NADH:ubiquinone oxidoreductase core subunit S7)
- MT1E (metallothionein 1E)
- RHOB (ras homolog family member B)
- MAP2K3 (mitogen-activated protein kinase kinase 3)
- MVD (mevalonate diphosphate decarboxylase)
- AATF (apoptosis antagonizing transcription factor)
- TIMP1 (TIMP metallopeptidase inhibitor 1)
- CKB (creatine kinase B)
- NEURL3 (neuralized E3 ubiquitin protein ligase 3)
- P4HA2 (prolyl 4-hydroxylase subunit alpha 2)
- BCL7C (BAF chromatin remodeling complex subunit BCL7C)
- ARID5A (AT-rich interaction domain 5A)
- RPL37 (ribosomal protein L37)
- SLC6A8 (solute carrier family 6 member 8)
- ALDOC (aldolase, fructose-bisphosphate C)
- TCAF2 (TRPM8 channel associated factor 2)
- HCFC1R1 (host cell factor C1 regulator 1)
- CYB5R3 (cytochrome b5 reductase 3)
- SSR4 (signal sequence receptor subunit 4)
- GPX1 (glutathione peroxidase 1)
- NOP53 (NOP53 ribosome biogenesis factor)
- EFHD2 (EF-hand domain family member D2)
- RPL36 (ribosomal protein L36)
- RABAC1 (Rab acceptor 1)
- SCAND1 (SCAN domain containing 1)
- SERPING1 (serpin family G member 1)
- GSTP1 (glutathione S-transferase pi 1)
- CLTB (clathrin light chain B)
- CCL4 (C-C motif chemokine ligand 4)
- TNNT1 (troponin T1, slow skeletal type)
- ISG15 (ISG15 ubiquitin like modifier)
- GRINA (glutamate ionotropic receptor NMDA type subunit associated protein 1)
- SLC2A1 (solute carrier family 2 member 1)
- TRAF4 (TNF receptor associated factor 4)
- GPX4 (glutathione peroxidase 4)
- UBTD1 (ubiquitin domain containing 1)
- POLD2 (DNA polymerase delta 2, accessory subunit)
- PHLDA3 (pleckstrin homology like domain family A member 3)
- TECR (trans-2,3-enoyl-CoA reductase)
- DDAH2 (DDAH family member 2, ADMA-independent)
- LGALS3BP (galectin 3 binding protein)
- IFITM3 (interferon induced transmembrane protein 3)
- COX5B (cytochrome c oxidase subunit 5B)
- PGLS (6-phosphogluconolactonase)
- ASL (argininosuccinate lyase)
- BLVRB (biliverdin reductase B)
- TSPO (translocator protein)
- DLGAP4 (DLG associated protein 4)
- CTSD (cathepsin D)
- ANXA11 (annexin A11)
- RPLP2 (ribosomal protein lateral stalk subunit P2)
- CLIC1 (CLIC family member 1)
- NRBP1 (nuclear receptor binding protein 1)
- PDZK1IP1 (PDZK1 interacting protein 1)
- PTRHD1 (peptidyl-tRNA hydrolase domain containing 1)
- CPNE2 (copine 2)
- PSMB9 (proteasome 20S subunit beta 9)
- RNF138 (ring finger protein 138)
- LDHA (lactate dehydrogenase A)
- MT2A (metallothionein 2A)
- MANBAL (mannosidase beta like)
- ANKZF1 (ankyrin repeat and zinc finger peptidyl tRNA hydrolase 1)
- SNRPA (small nuclear ribonucleoprotein polypeptide A)
- CD151 (CD151 molecule (Raph blood group))
- C1QL1 (complement C1q like 1)
- CMTM3 (CKLF like MARVEL transmembrane domain containing 3)
- MGST3 (microsomal glutathione S-transferase 3)
- CHLSN (cholesin)

Decreased expression (103):
TPM1, CAV1, GLS2, FLOT1, HIF1A, CLPTM1L, NCBP2, SERF1A, JPT1, DMAC2L, SLAIN2, XPO1, SLC25A21, BMP4, PIF1, GLIS2, GGCT, ELAVL1, IPO7, ARL6IP1, RAN, ARL3, ARFGAP3, PCLO, EXOG,
CDR2, AURKA, SNAPC1, ANLN, TCTN3, POLR3E, TRIM16, CYCS, ENC1, DAB2, HNRNPA2B1, SUPT16H, CPSF6, HSPA1A, KIF5B, BNIP2, BMP5, KLK6, PNRC2, FGF21, SEPTIN2, MRPS35, TPT1, DNMT1, CYB5R1,
PLA2G12A, CPSF3, CHD4, CHORDC1, SNX5, RRM2B, SHCBP1, TOP2A, WBP11, CDAN1, STYX, TMEM45A, CD70, MAGEF1, CENPF, ZNF662, ATAD2, ZBED5, IER5, VCP, SRSF7, LOXL4, LIN28A, LUC7L2, MCM3,
GSTT2, MAGEA3, PABPC4, NUP62, PCBP1, KTN1, STMN1, PPP4R1, PTGES3, RCOR3, SRP19, PRR13, CDKN2C, NADK2, PIGW, DDB1, COPB1, SHC1, MLH1, NSUN2, NCOR1, NPM1, KDM1A, HDGFL3, ID1,
ANP32E, HERPUD2, PGAP3

Set: BE-89-DG86_1uM
Dose=1uM, 4-methyl-3-[[1-[6-[(4-methylpiperazin-1-yl)amino]pyrimidin-4-yl]imidazol-2-yl]amino]-N-[3-(trifluoromethyl)phenyl]benzamide (Novartis, 58973123)
Link: https://pubchem.ncbi.nlm.nih.gov/compound/58973123
